# Cstb KO mouse GSE47516 sample 1069

Organism: Mus musculus
Source: Enrichr library Gene Perturbations from GEO
Set type: genes differentially expressed after knockdown, knockout, mutation or overexpression of the named gene
Resource: http://www.ncbi.nlm.nih.gov/geo/

Up-regulated or higher (453):
Lrrk2, Fstl1, Cenpq, Plpp3, Cnn1, Gpx7, Csrp2, Baz1a, Col18a1, Gusb, Ncaph, Hmga2, Scrg1, Gm2223, Haspin, Kif4, Myh8, Rnf26, 2610005L07Rik, Mfge8, Fbxo5, Sh3bgrl, Pmp22, Dusp1, Gins2,
Fkbp9, Thbs1, Mtap, Ggh, Gas2l3, Phldb2, Ckap2, Mt2, Cdca2, Melk, Chsy1, Nuf2, Pno1, Psmc3ip, Wls, Gstt1, Smc4, Rgs4, Tox3, Pacsin2, H2bc4, Cdc20, Thbd, Nid2, Col4a2,
Hspa1b, Bub1b, Hspa4l, Jun, Pcolce, Lum, Gm3579, Pgm3, Plk1, Nudt19, Uhrf1, Irx5, Tjp2, Smim3, H19, Dnajc9, AI256396, Myadm, 2810459M11Rik, Pgm5, Plekhg2, Ncapg, Rrm2, Ppm1m, Commd1,
Plce1, Pole, Egr1, Cxcr4, Rgcc, Sgo2a, Cks1b, Adgra2, Rida, Kif2c, Depdc1b, Mcm4, Elovl2, Kctd12b, Mki67, Adat2, Cdc25b, Klf10, Hes1, Nr2f1, Morn2, Pradc1, Nhp2, Mettl9, Mcm6,
Foxc1, Cd1d1, Naf1, Arhgdib, Gpt2, E2f7, Olig2, Tes, Nup37, Ube2c, Tgfbi, Rpl22l1, Sertad4b, Depdc1a, Cenpi, Zwilch, Anxa1, Abracl, Bora, Smtn, Anln, Hspb1, Igfbp6, Fam117a, Pdgfrl,
Gask1b, Eef1b2, Tspan12, Wwtr1, Gstk1, Enpp1, Klhl13, Actg2, Ndrg2, Col4a1, Mical1, Postn, Sox2, Adm, Cdk4, Rnaseh2a, Lamp2, 1810010H24Rik, Cenpa, Ccn1, Ift70b, Esco2, Cfap300, Cenpp, Pimreg,
Aurkb, Cnn2, Tmem47, Serpinh1, Grp, Rfc5, Knstrn, Chtf18, Sack1d, Lap3, Gja1, Vim, Tgfb3, Mcm7, Bub1, Oat, Cthrc1, Akr1b8, Fgf7, Smim48, Tacc3, 4930503L19Rik, Psat1, Dctn5, H2az2,
Fam110a, Cdh11, Nherf1, Asf1b, Tbx18, Tmc4, Col3a1, Gucy1a1, Bmper, Csad, Cep55, AI464131, Ezh2, Prps1l3, Hsdl2, Timp1, Crlf1, Tagln, Rlbp1, Mns1, Efhd1, Ppid, F630007L15Rik, Kif20a, Oaf,
Hsd11b2, Smarcd3, Rad51ap1, Ptgr1, Zfand4, Cip2a, Filip1l, Mdk, Pbdc1, F3, Prim1, Parva, Mir100hg, Lama1, Rbp1, Vcl, Crym, Ube2t, Rad1, Ect2, Rhoj, Ccnd1, Cdc6, Nupr1, Bicc1,
Col6a3, Ascl1, Hat1, Pxdn, Pcolce2, Cdk1, Kdelr3, Pdgfra, Top2a, Rps27l, S100a4, Kif22, Dbr1, Timp3, Pamr1, Tuba1c, Tead2, Pttg1, Rcn3, Gsta4, Hacd4, Ccnb1, Lrif1, Bgn, Kif11,
Prrx2, Ednrb, S100a11, Foxm1, Gng11, Tk1, Dcn, Cryab, Hmgn2-ps1, Cavin2, Myl9, Sumf1, Sgo1, Mdfic, Pdgfrb, Efemp1, Nxt2, Ampd3, Rnf182, Serpinb6a, Col5a2, Hsph1, Ccn4, Spc24, Col1a2,
Aard, Arhgef39, Ccnb2, Nr4a1, Larp7, Id4, Gmnn, Lox, Mad2l1, Dnajc15, Ackr3, Cenpe, Tekt5, Ttk, Sned1, Vasn, Tpx2, Nnt, Wdr35, Aldh1a2, Dlgap5, Cenpl, Msn, Pcdh8, Nusap1,
E130114P18Rik, Oip5, Nde1, Crtap, Dnttip2, Kpna2, Ctsh, Rfx4, Hmmr, Galk1, Arhgap11a, Col1a1, Ppic, Syce2, Otx2, Csrp1, Igf2, Pla2g7, Fam111a, Serpinf1, Hmgb2, Galnt18, Cdca5, Racgap1, Emp3,
S100a6, Fn1, Dhrs4, Kcnn2, Cyp39a1, Gpx8, Ufl1, Serpine1, Fkbp10, Ptgs2, Anxa3, Med21, Fbln2, Anxa5, Emp1, Kntc1, Mcm3, Paics, Espl1, Cenpf, Tmem123, Bhlhe40, Pierce2, Tmed10, Tpm2,
Cat, Lmcd1, Cep83os, Zfp36l1, Akr1b1, Spag5, 3110040N11Rik, Rfc4, Cdk5rap1, Stil, H2ax, Tfpi, Ift80, Cd248, Lrrc75a, Manf, Vgll3, Tpm4, GM6453, Uaca, Ckap2l, Plk4, Tshz1, Calr, Cenph,
Cdkn3, Birc5, Rad51, Sord, Errfi1, Acot1, Lgals1, Ndc80, Cdca8, Abca1, Arl6, Gsto1, Pdlim2, Prc1, Cdc25c, Mmachc, Cav1, Fbn1, Trim59, Mlf1, Tesk2, D17H6S56E-5, Cks2, Mfap4, Rfc3,
Tfpi2, Trip6, Ccnq, Abhd3, Phgdh, Cmtm3, Loxl2, Eomes, Pbk, Pdlim3, Ttc8, Kif18b, Eci2, S100a10, 6430706D22Rik, Snx7, Gnai2, Pabir2, Prss23, Mis18a, Ccn2, Dsn1, Dclk3, Zcchc24, Col5a1,
Rnase4, Serinc5, Ahcy, Itga8, Gm17748, Tafa2, Mcm5, Copz2, Ccna2, Tinagl1, Islr, Jpt2, Lix1l, Gpr137b, Xist, Mcm2, Ttr, Aspm, Hmgn5, Rpa2, Adrb1, 2810408I11Rik, Anp32b, Psph, Pacrgl,
Efs, Shcbp1, Ift74

Down-regulated or lower (147):
130004C03, 1700003E16Rik, 1700122O11Rik, 2010109K09Rik, 2310007J06Rik, 2310008B10Rik, 2310050P20Rik, 2310067E19Rik, 2510017J16Rik, 2610011E03Rik, 2900027M19Rik, 2900084O13Rik, 3110080O07Rik, 4122401K19Rik, 4833414E09Rik, 4833428M15Rik, 4930588G05Rik, 4931432E15Rik, 5230400M03Rik, 5330423I11Rik, 5330430B06Rik, 5430434F05Rik, 5730409N24Rik, 5830474E16Rik, 5830490A04Rik,
5930405F01Rik, 5930433N17Rik, 6330415B21Rik, 6330417A16Rik, 6330436F06RIK, 6330510M09Rik, 6720403M19RIK, 6820402I19Rik, 8030445P17Rik, 8030494B02RIK, 9230110I02Rik, 9330177L23RIK, 9330199C07Rik, 9430011C21Rik, 9430047L24Rik, 9630005C17Rik, 9630021D06RIK, A230059L01Rik, A230071A22Rik, A230103L15Rik, A330076H08Rik, A430081F14RIK, A630081D01Rik, A730009E18Rik, A730073F16RIK,
A830091E24, A930035E12RIK, AA409261, AA409587, AA986715, Abca2, Ago2, AI451458, AI480624, AL023051, Ark2n, AU021025, AU021128, AW555355, B430203I24Rik, B930025B16Rik, B930068K11Rik, B930096F20RIK, BB211804, BB283564, Bst2, C030026M15Rik, C130034I24Rik, C130057M05Rik, C130075A20Rik,
C230011H18Rik, C3, C430003N24Rik, C530014P21Rik, C630016I17Rik, C80258, Cp, Cstb, Cxcl1, Cxcl10, Cxcl5, D15Wsu126e, D1Ertd564e, D5Ertd255e, Ddx3y, Dtx3l, E330018D03RIK, E430024C06RIK, Eif2ak2, Eif2s3y, Fyb1, Gbp10, Gbp3, Gbp7, Gm15666,
Gm20199, H2-T23, Ifi27, Ifi27l2a, Ifi44, Ifit1, Igtp, Irf7, Irf9, Irgm1, Isg15, Klk1b5, Lcn2, Lgals3bp, LOC552901, LOC552911, Mageb16, Mamld1, Marchf3, Mmp12, Nmnat2, Oas1a, Oas1b, Oasl2, Parp9,
Pdcd5-ps, Pde4d, Prp2, Rgs1, Rian, Rigi, Rtp4, Sema3c, Septin1, Slc2a13, Sorcs1, Speer3, Srp54b, Srrm4os, Stat1, Steap4, Usp18, Uty, Xaf1, Xkr6, Xrn1, Zic2

Study: GSE47516
